# MELK knockdown 96h HCC515

Organism: Homo sapiens
Source: Enrichr library L1000 Kinase and GPCR Perturbations
Set type: genes differentially expressed after knockdown, knockout, mutation or overexpression of the named gene
Resource: https://clue.io/

Up-regulated or higher (300):
ZNF821, SREK1IP1, TPT1, VAC14, SGSM3, TMEM53, WDR59, RPS29, PGK2, HTT, RPS13, FAM182B, CHML, PKD2L2, PRICKLE3, GARNL3, MCOLN1, ZNF484, ADCY10, NT5M, RPL37, MAFB, HCN4, RPL27, RPS10,
RPUSD2, ST6GALNAC2, KCNA4, PHF24, CCDC82, ZSWIM1, ZNF355P, RPS2, TCL6, MT4, RPS8, CDC25C, MAGEB4, ZNF695, RPS12, TEX12, RPS14, IL17A, ULK4, PIDD1, KRTAP1-1, C22orf46P, GPR135, GPKOW, RPL17,
NOX3, DELEC1, ADAMTS13, PPARA, CGREF1, EEF1G, RPL13A, PSKH1, TSPAN2, IGH, DLL3, RBBP9, RPL7A, RPS15, OR7E24, RPL23A, UBQLN3, EFCAB6, FAM120C, MCF2, ZCCHC14, SP2, SLC25A31, DPYSL4, NDST1,
RPL29, ZNF639, MAP1A, UBE2Q1, ENOX2, IST1, WRNIP1, SNRNP200, CEBPZ, TTLL12, GCM2, PCDHGA11, FNDC11, KLRA1P, RXFP3, ABCB11, ANKMY1, RPS3A, ATP1A3, TRPC5, RXRB, ITFG2, SLCO1A2, SPN, WDCP,
NEU2, RARS2, DIDO1, RPS20, DGCR5, RPL9, CRACDL, JAM2, RPL32, GRIA4, NUBP2, BRD7P3, DAZL, RFXAP, PIWIL1, TNIP3, FAM76A, ATP2B3, MYLK, ARL15, CCL16, HRH2, NUDT7, THAP9, DRD4,
TNR, IP6K1, BICDL1, PARG, CT62, C5AR2, LPL, RPLP1, RPL41, RPL35A, ADGRV1, FN3K, DDX28, PHLPP1, SLC5A4, TOM1, RPS27A, CACNA1B, CCDC93, SLIT1, NOP14-AS1, ATG10, CA5B, CAPN10, ADAM22,
BPESC1, PPIA, TFR2, EDRF1, RPL7, CHRNE, KRT19P2, TLX2, DNAH3, NBR2, RAB35, LINC00837, RPL3, SNX15, RPL21, SOX30, KNL1, ZNF234, ATF7, RPLP2, RPL13, TUB, RRP9, LY6G6E, IGLV6-57,
H4C13, SLC35A2, VPS53, AGRP, GALK1, LOC399904, CMKLR2, KERA, RPS18, KCNC4, KRTAP4-7, H2AC15, CFAP70, HTR7, GATA2, KIF17, SMIM2, GUCY1A2, WWP2, RPS27, CAPN11, DIAPH3, LDHAL6B, SCARB1, RPL39,
ZNF391, ZNF81, ALPI, MLL4, NSUN7, ZNF221, MAGEL2, RPL10, ZBTB33, F10, TGFBRAP1, DYRK1A, BUB1, OGFOD2, BCAN, EIF4A2, SPO11, P2RX7, LIG3, RPS23, FCGR1A, PCYT1B, RPL18, EEF1A1, RORB,
MCM3AP, EXTL1, PPFIBP2, ATP5MC2, RPL15, TMEM94, LOC100129648, ZCWPW1, RNF32, PAPPA2, CHRNB3, RPS24, MSH3, CTIF, CDK13, CCT8L2, AMELX, PFDN6, KCNJ14, HDAC6, GPR173, XYLB, KLHL25, TIMELESS, RPL19,
TCF3, RBFA, LFNG, RPL24, FLAD1, UBTD1, NRF1, SRRT, PCDH11X, CFAP410, SCN8A, SHH, LIM2, GJA9, TSC22D3, LOC646934, TRPC4, RPS16, WIPI2, CHST10, G6PC2, ARHGAP11A, RGS12, FAAP100, TAF7L,
RPSA, POLG, TRIM46, APOC4, EIF3F, DMC1, LRRC14, SFI1, APC2, FOXD3, NTN3, CCDC33, ACTL7B, ARFGEF2, SLC49A3, KATNB1, HCRT, MAU2, NR5A1, KIAA0087, GUCA1A, CTAGE1, NCAPH2, PRDM16, MRPS18C

Down-regulated or lower (300):
ABL2, ACADL, ADAM10, ADAMTS8, ADARB2, ADRA1D, ADRB1, ADRB3, AFF3, AKAP5, ALOX12P2, AMHR2, ANKEF1, ANKRD2, AOC2, APTX, ARID3B, ASB7, ASIC3, ATN1, ATP2C1, ATP7A, ATP8B3, ATXN3, BAZ2B,
BMP8A, C3orf18, C3orf36, CACNA1G, CACNG5, CADM3, CAMK4, CAPN2, CASC3, CASP4, CASR, CASS4, CCDC134, CCNB1, CCSER2, CD101, CD28, CD300A, CD6, CDC14A, CDC20, CDC27, CDK17, CEACAM21, CEACAM4,
CEP170B, CHRM2, CLASP2, CLCF1, CLSPN, CLTA, CNGB1, CNOT4, CNTFR, CNTLN, CNTNAP3B, COL13A1, CPLANE1, CREB3, CREB5, CRYGA, CSF1, CSRP1, CTAGE11P, CTAGE9, CTSL, DCBLD2, DDO, DENND4C, DHRS7,
DLGAP1, DNAJB5, DNAJC16, DNM1, DONSON, EDA2R, EFNA2, ELAC2, EMSY, EP400, EPHA2, EXOC6B, EYA3, FAABTP, FAM66D, FANCC, FBXO42, FGF16, FOXD2, FOXN3-AS2, FRMD4B, FRS3, GAPDH, GDF15, GFRA3,
GMEB1, GNPDA1, GPR31, GRAP2, GRHPR, H3C1, H4C1, H4C7, HECW1, HERC3, HLA-DRB6, HOXB8, HROB, HSD17B10, HSD17B11, HTR1B, HTR3B, ICMT, IDI2-AS1, IER3, IHH, IL25, ILK, IPO9, ITIH4,
ITSN1, JAK2, KCNAB3, KCNH1, KIF1C, KIF4A, KIR3DX1, KIRREL1, KISS1, KLC2, KLHL20, KRT23, KRT8, KRT84, KRT8P12, KRTAP5-9, LGALS13, LIMK1, LINC03124, LOC100507164, LPAL2, LRRC36, LRRC42, LRRC61, MACF1,
MAN1A2, MAP2K4, MARK3, MAST4, MCPH1, MELK, MINDY2, MIP, MIR622, MMP26, MON2, MOS, MPP3, MR1, MRPL41, MRS2, MTA1, MTHFR, MUL1, NAA35, NCOR1, NCR1, NENF, NFX1, NOL6,
NPC1L1, NPR2, NR6A1, NSD3, NTN1, OR10C1, OR1A1, OR2H1, OR5I1, ORC1, OSBPL10, PACC1, PACS1, PARVA, PAX8, PCDHA3, PCDHB8, PCMT1, PCNX2, PCYT1A, PDX1, PFKFB1, PGRMC1, PHAF1, PHKG1,
PHLDB1, PHTF1, PHTF2, PIGO, PKN2, PLAA, PMS2P4, PNMA3, POLR1E, POTEKP, PPP2CB, PRDM5, PRKAG2, PRKN, PRUNE1, PSIP1, PSMA2, PSRC1, PTPN1, PTPN12, PTPN21, PVT1, PXN, RCVRN, RFX3,
RGP1, RNF38, RPN1, RPS6KA4, RRAGA, RRP8, RYR2, SARS1, SCGB1D2, SCGB2A1, SFSWAP, SIPA1L1, SLC19A4P, SLC35F6, SLC66A1, SLC9A3, SNAPC3, SNTB2, SORBS1, SOX14, SPATA6L, SRF, SRR, STOML2, STRN3,
SYNE1, SYNJ2, TAB2, TACR1, TAF1, TAS2R14, TCP10L, TCP10L3, TCP11L1, TEC, TESPA1, TEX13B, TMC7, TMCO1, TMEM51, TNK1, TPI1, TPSD1, TREH, TRIM21, TRIM33, TRPC2, TSPAN4, TSPY1, TSSK1B,
TTTY14, TUBA8, TWSG1, TYMS, UBA6, UBAP1, UCP3, UNC93A, USP47, VCP, VIM, WWTR1, YY2, ZFP36L1, ZKSCAN3, ZNF197, ZNF280A, ZNF287, ZNF362, ZNF41, ZNF45, ZNF613, ZNF778, ZSCAN26, ZSCAN32
